Organism: Mus musculus
Source: Enrichr library Gene Perturbations from GEO
Set type: genes differentially expressed after knockdown, knockout, mutation or overexpression of the named gene
Resource: http://www.ncbi.nlm.nih.gov/geo/

Up-regulated or higher (277):
1200015M12Rik, 1200016E24RIK, 2610005L07Rik, 2700079J08Rik, 3010003L21Rik, 3930401B19Rik, Adrb2, Aim2, Akap8, Amd1, Ampd2, Arap2, Arglu1, Arl8a, Arpc2, Ash2l, Atg10, Atp1b3, B2m, Baz2b, BC094435, Btg1, Ccnd1, Ccnd2, Cd1d1,
Cd300lf, Cd33, Cd81, Cdk6, Cdk9, Chchd2, Chd7, Chdh, Chst15, Cirbp, Cited2, Clec4d, Clk1, Cnn3, Col19a1, Cox7a2l, Cpa3, Cpsf4, Csta2, Ctsl, Ctss, Dab2ip, Ddit4, Ddx5, Ddx50,
Ddx6, Dhrs3, Dhx9, Dnajc7, Dusp6, E430024C06RIK, Ebag9, Eef1a1, Eef1b2, Eef2, Eid1, Eif4a2, Eif5, Elf4, Emid1, Epb41, Epha7, Erdr1x, Ero1a, Exoc6, F13a1, F630007L15Rik, Fbp1, Fbxo22, Flt3,
Fn1, Fnbp4, Fpr2, Fth1, Furin, Fus, Fyb1, Gdi1, Gdpd3, Glul, Gm10268, Gm12191, Gm13363, Gm19579, Gm3579, Gm5805, Gsn, Gsr, H1f0, H2-D1, H2-K1, H2-L, H2-M3, H2-Q6, H2-Q7,
H2-T22, H3f3b, Hes6, Hhex, Higd1c, Hmgb3, Hmgxb4, Hnrnph1, Hnrnpk, Hnrnpul1, Id2, Ier3, Ifi205, Ifitm2, Ifitm6, Ifngr1, Ift38, Ift57, Il12a, Il16, Il17ra, Il7r, Ints6l, Irf1, Itch,
Itga4, Itm2b, Elk3, Kdm3b, Kifap3, Klf10, Klhl24, Lbr, Lcn2, Leng8, Limd2, Litaf, LOC100044627, LOC100503721, LOC630855, Ltf, Lyn, Lyst, Lyz1, Lyz2, Man1a, Marcksl1, Mast3, Mccc1, Mcl1,
Mcm3ap, Mef2c, Midn, Mmp9, Mndal, Mpeg1, Ms4a6b, Mt2, Mycn, Ncf2, Nek9, Nfil3, Nfkbia, Ngp, Nlgn2, Nnt, Npm3-ps1, Pabpn1, Paip2, Pdk1, Penk, Picalm, Pink1, Pisd, Pisd-ps3,
Pkm, Plp2, Pmaip1, Pnpla7, Prdx2, Prickle3, Prpf39, Ptprc, Pxn, Rack1, Raly, Ramp1, Rapgef3, Rbm3, Rbm7, Rbms1, Rcn1, Retreg1, Ripor2, Rnf130, Zfp36, Rnf149, Rnf38, Rnf44, Rnps1,
Rpl13a, Rpl17-ps9, Rpl22l1, Rpl31-ps17, Rpl39, Rpl4, Rpl5, Rplp1, Rps10, Rps13, Rps14, Rps15a, Rps20, Rps23, Rps24, Rps27a, Rps27rt, Rps9, Runx2, S100a6, Samsn1, Sat1, Satb1, Selenop, Sema4d,
Serinc3, Setd6, Sgk1, Sgk3, Sinhcaf, Slc15a2, Slc2a9, Slc38a2, Slc44a2, Slfn2, Slfn3, Slfn4, Smim14, Snhg8, Snord47, Spint2, Sqstm1, Srsf6, St8sia4, Stfa3, Stk17b, Stk26, Sumf1, Tcf4, Tmem131l,
Tmem161a, Tmem243, Tmem63a, Tmprss3, Tmt1a, Tomm20, Tpt1, Trim59, Trip6, Trp53inp1, Trps1, Tsc22d4, Txnip, Ubald2, Ubc, Vps4b, Wasf2, Xist, Ypel5, Ywhaz, Zcchc7, Zfand5, Zfp219, Zfp35, Zfp36l2,
Zfp740, Zmynd11

Down-regulated or lower (323):
Cap1, Cox7a2, Cyba, Lig1, Dio2, Atp5f1e, Ndufs5, Ndufb10, Akr1a1, H2bc22, Ndufa9, Nuf2, Anxa3, Srgn, Erp29, Selenot, Pgd, Tmco1, Micos10, Anapc13, Fam107b, Mki67, Mcm5, Oxnad1, Lima1,
Lamp1, Gng10, Dynll1, H2bc13, Vcp, Magt1, Vkorc1, Cst3, Acot9, Ctse, E2f8, Manf, Pcna, Sh3kbp1, Ndufa3, Actb, Nup93, Slpi, Gins1, Hspd1, Polr2h, Pcbp1, Cct7, Hspa4, Prg3,
Snrpd2, 1810009A15Rik, Ndufa13, Gm2a, Prom1, Atp5pd, Dut, H3c2, Ms4a3, Diaph3, Atp5pf, Cox5b, Dnajc9, Dnmt1, Papss2, Ckap4, Sec61g, Aldoa, H4c3, B4galt6, Ptges3, Ptgr1, Prg2, Lst1, Acyp1,
Nudc, Akr1c13, Ctsg, Dbi, Pet100, Csgalnact2, Oaz1-ps, Myl6, Cotl1, Stt3b, Lgals1, Rsl24d1, Irf8, Ppa1, Atp5f1b, Grn, Hsph1, Tagln2, Ran, Ddx39a, Creld2, Rexo2, Vrk1, Ift20, Jun,
G6pd2, Serpinb1a, Ranbp1, Sgpp1, Tmbim6, Vim, Hsp90b1, Rpn1, Anapc15, Cox6b1, Nt5dc2, Ahcy, Cebpa, Top2a, Cetn3, Sod1, Prtn3, Tcp1, Mpo, Etfa, Psmc3, Sh3bgrl3, Rnaseh2c, Atp5if1, Kdelr2,
Hp, Gstm1, Il31ra, Psma7, Exosc7, Hpf1, Cnn2, Cerk, S100a9, C3, Stmn1, Rpa1, Mad2l1, Sdf2l1, Fxyd5, Psmd14, Tuba1a, Mcm6, Cldn15, Rpl36al, Atp5mc3, Nup107, Kif11, Cdc123, Hat1,
Hnmt, Emp3, Cenpe, Hnrnpf, Gpx3, Atp6v1c1, Lmnb1, Nap1l4, Cndp2, Ube2c, Arpc3, Hdc, Bcap31, Ifi30, Cfdp1, Tipin, Mtmr9, Nme1, Fut8, Atp5mf, Ezh2, Cd24a, Ly6c1, Itgb7, Pgam1,
Ldha, Tacc3, Tmsb4x, Calm1, Nup210, Hmgb2, Flot2, AI314180, Vdac3, Mylk, Nucb2, Gm17748, Ifrd2, Gatm, Prelid3b, Psmb2, Rnaset2a, Uba5, Park7, Dnajb11, Mrpl18, Elane, Nkg7, Nsmce1, Bag1,
Gm16374, Supt4b, Rpl41, Arap3, Npc2, Eno1, Hspa5, Ndufb7, Eef1d, Ctsh, Acsl5, Fkbp2, Tmsb10, H1f4, S1pr4, Znhit1, Serf2, Dram1, Cdk1, Edf1, Mrfap1, Pdia4, Anxa5, Rrm2, Usp24,
Rrm1, Etfb, Gtf2f2, Akr1c12, Polr2l, Khk, Lap3, Dynlrb1, Oxct1, Hk2, S100a10, SIGLEC5, Ccna2, Uap1l1, Mlec, Pfn1, Gfi1, Adgrl4, Dapp1, LOC100504949, C1galt1c1, Aldh9a1, Dpy30, Psmd5, Mtres1,
Ndufa1, Tomm6, Cacybp, Hnrnpab, Eif2s3y, Eif2s2, Tnfsf13, Hexa, G6pdx, Rpn2, Eno1b, Mien1, Ssrp1, Cycs, Hspe1, Actg1, Gm6788, Ndufa2, Tecr, Spcs3, Mcm7, Erh, Lypla2, Gria3, Gapdh,
Phf5a, Rps27l, Cox6a1, Ndufa8, Cks1b, Daglb, Plac8, Birc5, S100a8, Gpx1, Gm5526, Pebp1, Vat1, Trem3, Adgre1, Emg1, Flna, Tfec, Smdt1, Ncapg, Csrp1, Anxa1, Sem1, D8Ertd738e, Ucp2,
Tubb5, Ndufs6, Appl1, Pnp2, Syce2, Alyref2, Psmb4, Hsdl2, Esyt1, 6430706D22Rik, Krtcap2, Mrpl16, Tpm4, Slbp, Ppp1ca, Med21, Prim1, Rbx1-ps, Clta, Stk16, Nudt1, Clec2i, Arln

Gene list: Dnmt1 KO mouse GSE31626 sample 1237
Study: GSE31626
